Organism: Homo sapiens
Source: Enrichr library LINCS L1000 Chem Pert
Set type: genes differentially expressed after treatment with a drug or compound
Resource: https://clue.io/

Up-regulated or higher (67):
ACKR4, ACO2, ADH5, ALDH3A1, AMDHD2, ANO10, AP2S1, APOBEC3G, APOE, AQP1, ARHGAP33, ARHGAP35, ARL6IP1, ATF1, ATG9A, ATP1A1, ATP5F1D, ATP5MJ, AURKA, BTF3P11, BZW1, CACNA1I, CCDC121, CHMP1B, CLDN7,
CNOT4, CORO1A, CPA2, CREB3L1, CTBP2, DBH, DERA, DNAJB4, DPT, EHD1, EMC7, EN1, ENTREP3, ESR1, FMO2, GRIK1, HNRNPH2, HNRNPH3, JPT2, KCNA2, KDM3A, KIF1C, LMO4, LOC220594, NABP1,
NOS3, PHKB, PLCB3, POLR3G, POM121L9P, RAB2A, SLC27A3, TMEM97, TNFAIP8, UBE2C, USP14, UTP25, VAV3, WASHC3, ZNF821, ZNF83, ZWINT

Down-regulated or lower (57):
- BTN3A1 (butyrophilin subfamily 3 member A1)
- COL5A1 (collagen type V alpha 1 chain)
- C1QL1 (complement C1q like 1)
- EIF4G1 (eukaryotic translation initiation factor 4 gamma 1)
- ATP5MJ (ATP synthase membrane subunit j)
- CIC (capicua transcriptional repressor)
- TNPO2 (transportin 2)
- GPLD1 (glycosylphosphatidylinositol specific phospholipase D1)
- CYP2D6 (cytochrome P450 family 2 subfamily D member 6 (gene/pseudogene))
- DAXX (death domain associated protein)
- HILPDA (hypoxia inducible lipid droplet associated)
- APAF1 (apoptotic peptidase activating factor 1)
- DEGS1 (delta 4-desaturase, sphingolipid 1)
- GRK3 (G protein-coupled receptor kinase 3)
- GABBR1 (gamma-aminobutyric acid type B receptor subunit 1)
- FDFT1 (farnesyl-diphosphate farnesyltransferase 1)
- CD47 (CD47 molecule)
- CLEC7A (C-type lectin domain containing 7A)
- FSHR (follicle stimulating hormone receptor)
- DCAF6 (DDB1 and CUL4 associated factor 6)
- GTF2A1 (general transcription factor IIA subunit 1)
- HUS1 (HUS1 checkpoint clamp component)
- EIF5A (eukaryotic translation initiation factor 5A)
- GPATCH3 (G-patch domain containing 3)
- MYL9 (myosin light chain 9)
- WASF3 (WASP family member 3)
- CDK10 (cyclin dependent kinase 10)
- CDKL5 (cyclin dependent kinase like 5)
- CNIH1 (cornichon family member 1)
- OXCT1 (3-oxoacid CoA-transferase 1)
- CNOT7 (CCR4-NOT transcription complex subunit 7)
- FPR3 (formyl peptide receptor 3)
- HMGA2 (high mobility group AT-hook 2)
- ZC2HC1C (zinc finger C2HC-type containing 1C)
- DDR1 (discoidin domain receptor tyrosine kinase 1)
- ASB1 (ankyrin repeat and SOCS box containing 1)
- CCND3 (cyclin D3)
- H2BC5 (H2B clustered histone 5)
- STAT5B (signal transducer and activator of transcription 5B)
- ECEL1 (endothelin converting enzyme like 1)
- TFDP1 (transcription factor Dp-1)
- GART (phosphoribosylglycinamide formyltransferase, phosphoribosylglycinamide synthetase, phosphoribosylaminoimidazole synthetase)
- HROB (homologous recombination factor with OB-fold)
- PHGDH (phosphoglycerate dehydrogenase)
- CD84 (CD84 molecule)
- FTSJ1 (FtsJ RNA 2'-O-methyltransferase 1)
- ITGB5 (integrin subunit beta 5)
- AIMP2 (aminoacyl tRNA synthetase complex interacting multifunctional protein 2)
- ARHGDIB (Rho GDP dissociation inhibitor beta)
- PRUNE1 (prune exopolyphosphatase 1)
- PSME2 (proteasome activator subunit 2)
- FERMT2 (FERM domain containing kindlin 2)
- RPN1 (ribophorin I)
- ARHGEF10 (Rho guanine nucleotide exchange factor 10)
- LSR (lipolysis stimulated lipoprotein receptor)
- C2CD2 (C2 calcium dependent domain containing 2)
- HACL2 (2-hydroxyacyl-CoA lyase 2)

Set: CPC001 PC3 6H-clofarabine-10.0
